Set: K-Raslsl-G12D Mll4Fl Fl Tumors GSE116658 1
Species: Mus musculus
Database: Enrichr library RNAseq Automatic GEO Signatures Mouse
Study: GSE116658
Set type: genes differentially expressed between conditions of a GEO RNA-seq study

Up-regulated or higher (250):
Sytl2, Chsy1, Psrc1, Ros1, Ero1a, Pgap1, Zfp239, Arl14, Dap, Gale, Mgmt, Ccng1, Ptges, Anxa2, Kpna2, Msln, Cdk1, Lancl3, Cab39l, Pfkl, Tpd52, Gmds, Nt5e, Eef1g, S100a6,
Hspd1, Usp14, Pwp1, Eno1, Clcn2, Ighg1, Sgms2, Gm9531, C1galt1, Abca5, Mcpt1, Sox9, Gkn2, Adcyap1, Tc2n, Fhl2, Spink5, Tnfaip8, Akr1b8, Lpp, Ccnd2, Mst1r, Prkg2, Suox, Cdh13,
Prelid1, Slc4a11, 9130008F23Rik, Atp5if1, Chst4, Laptm4b, Porcn, Pglyrp1, Srgap3, AIM1, Gsto1, Tff1, Ano1, Ca9, Samd5, Tpi1, Fxyd3, BC016579, Sdcbp2, Polr1a, Nt5c3, Ppa1, Pbp2, Far1, Ociad2,
Fam3d, Cct5, Ndrg1, Pabpc1, Gm4202, Atg9b, Hsd17b10, Svopl, Sprr2a2, Mtap, Clu, B4galt6, Slc26a2, Mki67, Phb1, Gjb2, Slc16a3, Ptprn, Tmem254, S100a14, Plekhb2, Cenpe, Sytl5, Mrpl51, Iqgap2,
Tuba4a, Fgfbp1, Krt18, Sprr2a1, Gpa33, Mucl3, Kif23, Gm10053, Cycs, Esco2, Perp, Aldh1a3, Pgm2, S100a16, Kif11, Plek2, Ndufa12, Lap3, Basp1, Galnt7, Lypd3, Gm13655, Tenm4, Ank1, Ccnb2, Fam162a,
Gja3, Krt7, Racgap1, Sprr2a3, Ctse, Nrn1, Pkp1, Bpifb4, Serpinb6b, Tfap2b, Raet1e, Pcx, Il24, Ca5b, Tgm1, Anxa10, Cmas, Ak3, Ca12, Gtse1, Mthfd2, Plpp2, Frk, Hbegf, Tmem117,
Lamc2, Plac8, Chrd, Stc2, R3hdml, Nipal1, Fam3c, Ldha, Tmsb4x, Cwh43, Ndnf, Guca2a, Mcpt8, Gm27029, Gcnt3, Cep55, Cdc42ep5, Ahcy, Myc, Itga2, Gzme, Gjb5, Ak4, Col18a1, Ldhd,
Tnfrsf12a, Syt16, Gpsm2, Rab27b, Pals2, Dstn, Atxn10, Sel1l3, Smc2, Pebp1, Shmt2, Nrk, Dsc2, Wnt7a, Scn8a, Sh3rf2, Scara3, Mif, Krt79, Itm2a, Cldn2, Bok, Kif20a, Lad1, Golm1,
Pgk1, Actbl2, Cdca3, Rab6b, Ccna2, St3gal5, Adgrg6, Camk2d, Cldn18, Mgst3, Slc38a1, F2rl1, Gapdh, Snx1, Psat1, Syt8, Gm12338, Ccdc25, Synpr, Sack1a, Bcar3, Pam16l, Pgam1, Cldn6, Tspan8,
Nars1, Bri3bp, Snd1, Tes, Gm11847, Cadm4, Eps8, Adm2, Rnf181, Phb2, Itgb6, Rps26, Pdx1, Sdf2l1, Tpm2, Gstk1, Tns4, RP24-560O24.2, Srd5a1, Pfkp, Mrpl42, Clec2f, Tpd52l1, Cystm1

Down-regulated or lower (250):
Cux2, Acap3, Thsd7a, Nxn, Cacna1d, Rbp7, Padi2, Spred3, Plch2, Armcx1, Nfkbia, Gm29609, Mrc2, Ncoa7, Tbx2, Zbtb46, Cuedc1, Baiap3, Igkv4-80, Fmo2, Clca3a1, F13a1, Pde4c, Chrm2, Nfkbiz,
Clcn6, Dtx3, Tgfbr3, Hip1r, Cdkl1, Shank3, Ptgs1, Tspoap1, Gsta3, Adamts15, Arrb1, Acacb, Kif7, Ptgis, Rbpjl, Fmo1, Igkv4-70, Pxdn, Gdpd5, Stard9, Pla2g4f, Heg1, Eno1b, Prdm11, Kifc3,
Clcnka, Mxra8, Igkv6-13, Irf4, Hhip, Wdfy1, Noxo1, Fam193b, 6430548M08Rik, Leng8, Kcnh1, Thra, Klhl36, Gm2897, Acr, Gm20605, Neurl3, Myzap, Igha, Gm10182, Igkv4-61, Clec1a, Mlxipl, Nnat, Thsd1,
Spata7, Ighv1-64, Pcbp3, Bicc1, Adora1, Flt3l, Gpsm1, Tbc1d16, Kcnb1, Igfbp4, Tbx3, Egflam, Ptpru, Ttc28, Adam3, Gm2163, Sphk1, 2210408I21Rik, Ighv3-6, Npr1, Scrn1, Ackr5, Clec9a, Rilpl1, Slc43a3,
Sult1a1, Gpr153, Aatk, Dcst1, Ripor1, Plekhd1, Asap3, Ldb2, Sox17, Ltbp1, Mlana, Fchsd2, Armcx4, Kit, Trpm2, Gdnf, Zfp980, Calca, Igfbp5, Myh10, Adgre5, Gramd1b, Dennd2b, Sp5, Gm17046,
Fam229b, Ifitm1, Pmaip1, Sack1f, Rgl2, Ighv5-4, Osgin1, Tle2, BC028528, Pdgfra, Pde9a, Lama2, Bmf, Zfpm1, Raver2, Gm14654, Glp1r, Igkv4-50, Cacna2d1, Meis1, Gja4, Parvb, Cplx2, Frem1, A4galt,
Nectin4, Slc16a9, Epor, Samd14, Sptbn5, Plcb4, Hkdc1, Ifitm6, Sec14l2, Adamts10, Sox18, Ccdc9b, Nfic, Hsd11b2, Snhg11, Slco4a1, P4htm, Hey1, Tmem44, Lrig3, Ak1, Fam178b, Fam171a1, Trav11d, Akr1c19,
Igkv4-74, Gm10263, Phyhd1, Ripply3, Gjc1, Stap2, Nrbp2, Vwf, Gm44245, Gpr146, Tek, Nfatc4, Tnik, Ccm2l, Ntn1, Hmcn1, Arhgap23, Igkv6-20, Trim62, Kazn, Crispld2, Cp, Il17rd, Hdac7, Amigo2,
Sema6b, Ism1, Ighv5-17, Dipk2b, Thbs3, Ppp4r1l-ps, Loxl1, Marcksl1-ps4, Mylk, Pik3ip1, Gm5859, Nynrin, Arhgef10l, Dock6, Pik3c2b, Ehd1, Tacc1, Gabbr1, Ighv2-6, Lbp, Slco2a1, Scn3b, Mtmr11, Ppp1r3a, Rasd2,
Col16a1, Acadsb, Hoxa3, Ckb, Azin2, Exoc3l, Myom1, Fam219a, Cracr2a, Sema6a, Obsl1, Socs3, Gm3298, Prrt4, Ccdc102a, Serpina3m, Adgra2, Chi3l1, Frmd4a, Kank3, Zcchc24, Mapk11, Il6, Scarf2, Igkv12-98
